Transciptome Hasmcs 2-Hydroxypropyl-Β-Cyclodextrin Hpbcd GSE137576 1
Homo sapiens, Enrichr library RNAseq Automatic GEO Signatures Human

Study: GSE137576
Set type: genes differentially expressed between conditions of a GEO RNA-seq study

Up-regulated or higher (250):
HSD17B14 FASN CXCL1 CCN3 CDCP1 TNFAIP6 AHNAK2 STX3 NAMPT UCP2 ADIPOR2 POLD2 UNC13A MACF1 CSF3 KLF6 FADS1 TDRKH IFIT3 MVD MAFF DKK1 SV2A TSC22D3 SQSTM1
FLVCR1 SOD2 SCG2 TNFSF9 SERINC2 ADGRG1 CFB NTM NPC2 MX1 CYSTM1 SCARB1 ZNFX1 SLC2A6 PIK3R3 ESM1 KLHDC7B KRT19 WTAP LBHD1 HTR7 FRMD5 CXCL6 POMT2 FLCN
LIPA MT1F DHCR7 ACSL3 ACOT1 NSDHL IRAK2 SLC26A6 XYLT1 HMGCR TBX3 MMAB MICA INSIG1 STXBP1 QPRT SLC25A1 CLDN1 PCYT2 GGT7 ZNHIT2 CIMAP1B ALDH1A3 COL13A1 SLC25A23
ADAP1 RAB4B TAP1 CCL2 PCYOX1L PAPPA FDFT1 IL6 EBP THEMIS2 TPBG LSS CXCL5 HSD17B7P2 IRS2 SERPINE1 EMP3 UAP1L1 CYP51A1 C11orf96 ELOVL1 E2F7 DAG1 TNFAIP3 NT5E
TAPBP IL21R TM7SF2 PRUNE2 DMKN QPCTL DHCR24 TNFRSF12A PTGS2 PIK3IP1 PIP4P1 CLCN6 WBP2 CDH13 RND3 TYMP TMEM231 HELZ2 ACAT2 ICAM1 LCNL1 OPTN PI4K2A F2RL1 GNE
FAM117A SMIM10L2B RAB3B CYB5B CD44 CXCL2 LDLR LRP8 NPC1 STARD4 CDH2 NAMPTP1 H2BC21 MVK SNAI3 ANO10 HMGCS1 PANK3 ELOVL6 CDKN2B TMEM97 RAB27B TRPV2 TRIM21 LIF
ARMC9 CD276 TMBIM1 PNPLA3 SOST SLC38A7 SREBF2 INHBE TNFRSF11B ITIH1 ALDOC CMPK2 IDI1 HCN3 SCD BMP2 SLC16A13 DVL2 PHLDA2 AMDHD2 LPIN1 TMEM132B SMIM29 CXCL8 IER3
HMGA2 SLC39A14 AACS RSAD2 SLC43A3 MSMO1 FABP3 DBI OPLAH ACLY MX2 HSD11B1 ENSA CD9 HSD17B12 HSD17B7 LYNX1 PTGS1 SQLE SC5D TP53INP2 DCBLD2 DERL3 RASGRF2 SERPINB8
ITGA3 PLEKHG4 TNIK IRF7 PTX3 LIPG PGP KYNU PARP12 TUBA1A ACSS2 TRIM14 LGR5 FEN1 PRXL2A SPATA13 NEU1 MCM2 TNC MT1E NCR3LG1 IFIT2 ITGA2 SLC39A8 RDH11
FADS2 PPP1R7 APCDD1L CXCL3 NAPA RRAGC BHLHE40 PCSK9 TMEM140 PLA2G3 SLC22A23 IDH1 HES6 ACACA MMP1 FDPS MBOAT7 MMP15 IL32 SLC71A1 MMP3 ERG28 MPV17L2 SH2D5 SHMT1

Down-regulated or lower (250):
ADA, MT-CO1, CHN1, ERRFI1, ANKH, HIBADH, TGFB3, ETS2, RASSF1, ACSS3, SPARC, CYS1, ALDH9A1, IL11RA, CRABP2, PTPN13, RBP1, NDRG1, BMF, ITGA1, FRK, DPYD, SULF2, IGSF10, DHRS3,
ZNF436, TPD52L1, PFN2, SCARA5, SETBP1, TET1, PHLDB2, NQO1, ANKRD13A, ABCG1, COG6, NID2, CRISPLD2, RARB, LXN, GUCY1A2, SELENOP, SERPINA3, SCN9A, CMBL, MEF2C, THBS1, AKR1C2, ASPA, PECR,
GSTM5, TMEM119, MAPRE2, SNAI2, PLK2, PBX1, KRT18, LMO3, LIN7A, KCTD12, CFHR1, FANK1, COL4A4, NCAM2, PTPRQ, ASPN, FAM13C, CDON, XPNPEP2, ALDH18A1, PTGIS, ANKRD33B, MYLIP, PDE3A, CAVIN2,
KIF26B, CEND1, CPE, FZD4, CSAD, RNF207, GCC2, PTGFRN, RCOR2, HIPK2, ADH1B, MT-ND4, TUB, GABRE, CEMIP, ZNF395, INPP5F, PDK4, ADAM19, SIPA1L2, VIT, IL1R1, NT5DC1, ENPP2, PHKA1,
ARHGEF3, ECM2, COL21A1, MTRNR2L12, COL4A5, CNN2, PLPP1, TYMS, ST3GAL5, OSBPL10, TCEA3, ITPRID2, GSTA4, MTRNR2L8, FGD6, SSBP3, HTRA3, SPATS2, SH3BP5, SH2D4A, FKBP7, ZNF185, GSTM2, PRSS35, MFAP4,
RP11-443P15.2, SRXN1, MAPK10, NREP, ADAMTS15, COLEC12, RARRES1, RASSF4, SELENBP1, PIR, ASPM, OGN, HR, VSIR, NUCB2, TIMP3, SPATA18, TP53I11, PIM1, PCDH18, IGFBP5, ADD3, RDH10, CXCL12, CYP26B1,
CERS6, SOS1, EPHX1, EPHA3, VGLL4, ABCA1, CDCA7L, EDNRA, PLA2G12A, ANGPTL4, PDGFD, VTI1B, ALDH1A1, ARRDC4, MEDAG, PAPSS2, CD24, MEST, AKR1C3, NFIA, COL14A1, C1QTNF6, SLC40A1, PPP1R3C, SDC2,
SLC9A9, CDK15, HGF, HEG1, SLC38A4, CFI, HIC1, PDE1A, KCND2, PKIA, IRAG1, PTGR1, DEPP1, HILPDA, TMTC2, ZEB1, HSDL2, PTCH1, UBE2E3, DCLK1, ARHGAP20, SSPN, MYOCD, GULP1, PRICKLE1,
TXNRD1, EFNB1, SLC14A1, ABCA8, GOLGA8N, RBMS3, TMT1A, ZMAT3, EDNRB, ARB2A, LMOD1, PYGL, ALPK2, ACTA2, LAMB1, BTG2, TGM2, C1orf21, IGFBP4, LSAMP, SEMA3B, TXNIP, NPR3, SNHG32, EPHA5,
CYB561A3, EHBP1, NEFL, PDE4C, LAMA4, FMOD, LDB2, FDXR, MGARP, AOX1, BNC2, SH3D19, SRP14, GLT8D2, COPZ2, LSP1, SYNPO, DMD, KLF9, PALM, CCDC80, FOXP2, FAM8A1, FIBIN, MEGF9
